# harmine

Organism: Homo sapiens
Source: DSigDB
Evidence: expression signature from Connectivity Map microarrays

Down in HL60 cells (8):
ATF5, H1-10, HCK, LPAR6, MT1E, MT1P3, MT1X, MT2A

Up in HL60 cells (3):
TAF9B, TARP, SLC15A2

Down in MCF7 cells (247):
ABHD3, ACAP2, ACVR1, ADCK2, ALG6, ALMS1, ANKMY2, APC, ARMCX5, ATAD2B, ATP1B1, ATP2A2, ATP6V0A2, ATP6V1B2, BAG2, BET1, BRWD1, C2CD2, CAMK2N1, CARD10, CASP7, CCNE2, CD55, CD58, CDC16,
CDC37L1, CENPI, CHST15, CHUK, CLASP2, CLPX, COX20, CRLF3, CRY1, CTPS1, CXCL12, CYP1B1, CYP20A1, DCLRE1A, DDHD2, DDX3X, DIMT1, DIP2C, DSCC1, DUSP3, DYRK2, EAF2, EFNA4, EIF3J, ELK4,
EMC2, ENTPD1-AS1, EPS15, ERBIN, EXOC5, FANCL, FASTKD1, FASTKD2, FASTKD3, FGFR3, FOXK2, GABPB1, GCLC, GEMIN2, GLMN, GOLGA1, GOLGA8A, GTF2H2, GTPBP8, HEXIM1, HPCAL1, HSPA14, HSPA1A, HSPA1B, ID2,
IFRD1, INTS6, INTS7, IQCB1, IQSEC1, JADE2, KANK1, KIF11, KIF15, KIF3C, KIN, LBR, LOC100996724, LOC100996761, LOC101060521, LRP8, MAT2A, MEAK7, MED4, MEPCE, MEX3D, MFN1, MKRN1, MOCOS, MPDZ,
MPHOSPH9, MRPS31, MSL1, MTDH, MTMR6, MTREX, MYD88, MYO10, N4BP2L2, NAA38, NAMPT, NCALD, NCOA1, NECAP1, NEMP1, NFX1, NIPBL, NOC3L, NOL3, NOL8, NR2C1, NSMCE4A, NUP98, OFD1, ORC5,
OVOL2, PAK2, PAPOLA, PAQR3, PDE4DIP, PDS5B, PEX2, PEX3, PIK3C2A, PLAA, PLEKHA5, PMM2, POLD3, POLE2, POLR2A, POLR3B, POLR3C, POLR3E, PPID, PPM1B, PPP1R10, PPP3CB, PRIM1, PRR3, PTPN3,
PUM3, PUS7L, PYROXD1, RAB28, RALGAPA1, RASA1, RBM12, RBM4B, RFC1, RIPK1, RIT1, RNF14, RNFT1, ROCK2, RPAP3, RRM2, RSRP1, SAP30, SCAF8, SEC23IP, SEH1L, SEL1L, SFMBT1, SLC19A1, SLC25A12,
SLC35A5, SMAGP, SMCHD1, SNN, SNX4, SON, SPAG1, SPAST, SPC25, SPIN2A, SPIN2B, SPTAN1, SPTLC2, SRSF10, SRSF3, SRSF5, SRSF6, SRSF7, SSX2IP, STAU2, STX12, STXBP1, STXBP3, SUOX, SUZ12,
SYNCRIP, TACC1, TACC2, TASOR, TASP1, TBC1D31, TBC1D3P1-DHX40P1, TDP1, TIMM10B, TIPIN, TLK1, TMEM41B, TOR1AIP2, TP53BP1, TRAM2, TRAPPC12, TRIM13, TRIP11, TRMT11, TRMT61B, TSEN2, TSPYL4, U2SURP, UBA2, UBE2B,
UBE2J1, UBR5, USP12, USP13, USP25, USP46, UTP18, VAMP4, VAV3, VDR, VIPAS39, VPS54, VRK2, WDR44, WDR5B, WDR70, WTAP, YEATS4, ZBTB1, ZCCHC2, ZNF174, ZNF587B

Up in MCF7 cells (90):
- LINC01963 (long independently transcribed non-coding RNA 1963)
- ZMAT3 (zinc finger matrin-type 3)
- DUSP4 (dual specificity phosphatase 4)
- TP53TG1 (TP53 target 1)
- SNORD54 (small nucleolar RNA, C/D box 54)
- PRKAB1 (protein kinase AMP-activated non-catalytic subunit beta 1)
- AREG (amphiregulin)
- CSNK2A2 (casein kinase 2 alpha 2)
- H3C12 (H3 clustered histone 12)
- GDF15 (growth differentiation factor 15)
- SNORD96A (small nucleolar RNA, C/D box 96A)
- SUN1 (Sad1 and UNC84 domain containing 1)
- TOGARAM1 (TOG array regulator of axonemal microtubules 1)
- SRP19 (signal recognition particle 19)
- APOLD1 (apolipoprotein L domain containing 1)
- CLK4 (CDC like kinase 4)
- CD59 (CD59 molecule (CD59 blood group))
- BHLHE40 (basic helix-loop-helix family member e40)
- H3C10 (H3 clustered histone 10)
- RPS10 (ribosomal protein S10)
- FOSL1 (FOS like 1, AP-1 transcription factor subunit)
- H2AC4 (H2A clustered histone 4)
- TPGS2 (tubulin polyglutamylase complex subunit 2)
- H3C8 (H3 clustered histone 8)
- SMIM7 (small integral membrane protein 7)
- TNFRSF10B (TNF receptor superfamily member 10b)
- TNKS (tankyrase)
- H3C4 (H3 clustered histone 4)
- CYP26A1 (cytochrome P450 family 26 subfamily A member 1)
- AP3S2 (adaptor related protein complex 3 subunit sigma 2)
- LIF (LIF interleukin 6 family cytokine)
- CLP1 (cleavage factor polyribonucleotide kinase subunit 1)
- RSL1D1 (ribosomal L1 domain containing 1)
- RPL31 (ribosomal protein L31)
- H2AC8 (H2A clustered histone 8)
- H3C11 (H3 clustered histone 11)
- RACK1 (receptor for activated C kinase 1)
- GPR87 (G protein-coupled receptor 87)
- LOC157562
- CCNT1 (cyclin T1)
- SNORD95 (small nucleolar RNA, C/D box 95)
- HINFP (histone H4 transcription factor)
- H3C1 (H3 clustered histone 1)
- ZNF654 (zinc finger protein 654)
- H3C6 (H3 clustered histone 6)
- ATG5 (autophagy related 5)
- ATP5F1C (ATP synthase F1 subunit gamma)
- ZNF337 (zinc finger protein 337)
- PAQR6 (progestin and adipoQ receptor family member 6)
- SUSD6 (sushi domain containing 6)
- ALDH8A1 (aldehyde dehydrogenase 8 family member A1)
- PPM1B (protein phosphatase, Mg2+/Mn2+ dependent 1B)
- BIRC5 (baculoviral IAP repeat containing 5)
- CDKN1A (cyclin dependent kinase inhibitor 1A)
- N4BP2L1 (NEDD4 binding protein 2 like 1)
- PVT1 (Pvt1 oncogene)
- TP53I3 (tumor protein p53 inducible protein 3)
- ZRSR2P1 (ZRSR2 pseudogene 1)
- RPS20 (ribosomal protein S20)
- PLGLB2 (plasminogen like B2)
- PHLDA3 (pleckstrin homology like domain family A member 3)
- PLGLA (plasminogen like A (pseudogene))
- N4BP2L2 (NEDD4 binding protein 2 like 2)
- ATG12 (autophagy related 12)
- H3C3 (H3 clustered histone 3)
- CDKL3 (cyclin dependent kinase like 3)
- MIR1204 (microRNA 1204)
- CLK3 (CDC like kinase 3)
- CDK9 (cyclin dependent kinase 9)
- GADD45A (growth arrest and DNA damage inducible alpha)
- H3C2 (H3 clustered histone 2)
- PLGLB1 (plasminogen like B1)
- ACTA2 (actin alpha 2, smooth muscle)
- ANKRD10 (ankyrin repeat domain 10)
- ATF3 (activating transcription factor 3)
- SESN1 (sestrin 1)
- FAS (Fas cell surface death receptor)
- SAMSN1 (SAM domain, SH3 domain and nuclear localization signals 1)
- GLS (glutaminase)
- ARPIN-AP3S2 (ARPIN-AP3S2 readthrough)
- CSNK1G1 (casein kinase 1 gamma 1)
- MDM2 (MDM2 proto-oncogene)
- C1orf56 (chromosome 1 open reading frame 56)
- H1-2 (H1.2 linker histone, cluster member)
- NUDT6 (nudix hydrolase 6)
- NHLH2 (nescient helix-loop-helix 2)
- BTG2 (BTG anti-proliferation factor 2)
- CSTF3 (cleavage stimulation factor subunit 3)
- UBE2L3 (ubiquitin conjugating enzyme E2 L3)
- H3C7 (H3 clustered histone 7)

Down in PC3 cells (133):
ACVR1, ADRB2, ALMS1, ANAPC10, ANKHD1, ANKHD1-EIF4EBP3, ARAP2, ARMCX5, ATXN3, ATXN7L3B, AZI2, BAG2, BET1, CARD10, CDC16, CENPE, CENPI, CLPX, COX20, CPSF4, CTPS1, CUTC, CYP1B1, DAB2, DCAF16,
DDX3X, DIMT1, DSCC1, DTWD1, EIF3J, EIF5, FANCL, FASTKD1, FASTKD2, FPGT, GPR87, H1-0, HEATR3, HEXIM1, HILPDA, ICE2, ID2, ID2B, IFRD1, IL1B, INTS6, JUND, KIF15, KIF2C, KLHL9,
LMNB1, LOC100505991, MED4, MEPCE, MPHOSPH9, MSL1, MSX1, N4BP2L2, NAA38, NBN, NIPBL, NOC3L, NOL8, NREP, NSMCE4A, NUP98, OFD1, OGT, ORC5, OTULINL, PAIP1, PCM1, PDGFA, PEX2, PIGC,
PIK3R3, PLAA, PLAU, PLEKHA5, PNRC2, POLE2, POLR3C, PPM1B, PPP1R13B, PTGER4, PTPN4, PUM3, RALGAPA1, RASA1, RBM12, RNF14, RSAD1, SCAF8, SERPINE1, SH3BP5, SLC35A1, SLC35D1, SMAGP, SNUPN, SON,
SPC25, SRSF5, SRSF7, ST3GAL6, SYNJ1, TBC1D31, TIGAR, TIMM10B, TIPARP, TIPIN, TLK1, TMEM185B, TNFRSF12A, TOR1AIP2, TRAK2, TRAPPC12, TRIM13, TRIM27, TRMT11, TRMT61B, TXNIP, USP46, VDR, VIPAS39, VRK2,
VRK3, WTAP, ZCCHC2, ZCCHC24, ZMIZ1, ZNF165, ZNF174, ZNF587B

Up in PC3 cells (72):
- HNRNPD (heterogeneous nuclear ribonucleoprotein D)
- TOGARAM1 (TOG array regulator of axonemal microtubules 1)
- SOX30 (SRY-box transcription factor 30)
- LIF (LIF interleukin 6 family cytokine)
- FST (follistatin)
- TNKS (tankyrase)
- SNORD95 (small nucleolar RNA, C/D box 95)
- HOXA9 (homeobox A9)
- SPRY4 (sprouty RTK signaling antagonist 4)
- CLK3 (CDC like kinase 3)
- SNORD96A (small nucleolar RNA, C/D box 96A)
- HINFP (histone H4 transcription factor)
- N4BP2L2 (NEDD4 binding protein 2 like 2)
- TAF9B (TATA-box binding protein associated factor 9b)
- MTHFD2L (methylenetetrahydrofolate dehydrogenase (NADP+ dependent) 2 like)
- CLK4 (CDC like kinase 4)
- ID3 (inhibitor of DNA binding 3)
- RBM25 (RNA binding motif protein 25)
- HOXA10 (homeobox A10)
- SCG5 (secretogranin V)
- LOC654342
- RPL28 (ribosomal protein L28)
- N4BP2L1 (NEDD4 binding protein 2 like 1)
- SMC4 (structural maintenance of chromosomes 4)
- INHBA (inhibin subunit beta A)
- S100PBP (S100P binding protein)
- TAF5 (TATA-box binding protein associated factor 5)
- SELPLG (selectin P ligand)
- PPM1B (protein phosphatase, Mg2+/Mn2+ dependent 1B)
- EFNB2 (ephrin B2)
- ETS2 (ETS proto-oncogene 2, transcription factor)
- HBS1L (HBS1 like translational GTPase)
- UTP25 (UTP25 small subunit processome component)
- HOXA11 (homeobox A11)
- ATP5F1C (ATP synthase F1 subunit gamma)
- DIDO1 (death inducer-obliterator 1)
- RSRC2 (arginine and serine rich coiled-coil 2)
- CHRM3 (cholinergic receptor muscarinic 3)
- UBE2L3 (ubiquitin conjugating enzyme E2 L3)
- CREBZF (CREB/ATF bZIP transcription factor)
- RSL1D1 (ribosomal L1 domain containing 1)
- TMEM187 (transmembrane protein 187)
- DIS3 (DIS3 exosome endoribonuclease and 3'-5' exoribonuclease)
- TFPI (tissue factor pathway inhibitor)
- TRIB2 (tribbles pseudokinase 2)
- SMIM7 (small integral membrane protein 7)
- BIRC5 (baculoviral IAP repeat containing 5)
- HOXA10-HOXA9 (HOXA10-HOXA9 readthrough)
- LOC157562
- ATXN1 (ataxin 1)
- CBX6 (chromobox 6)
- APOLD1 (apolipoprotein L domain containing 1)
- PARD3 (par-3 family cell polarity regulator)
- ZNF24 (zinc finger protein 24)
- CDKN1B (cyclin dependent kinase inhibitor 1B)
- KLF6 (KLF transcription factor 6)
- CSTF3 (cleavage stimulation factor subunit 3)
- ATG12 (autophagy related 12)
- ZNF250 (zinc finger protein 250)
- KLHDC10 (kelch domain containing 10)
- CXCL6 (C-X-C motif chemokine ligand 6)
- H3C10 (H3 clustered histone 10)
- ZBTB1 (zinc finger and BTB domain containing 1)
- CBX5 (chromobox 5)
- UBE2N (ubiquitin conjugating enzyme E2 N)
- GLS (glutaminase)
- ZNF3 (zinc finger protein 3)
- ANKRD10 (ankyrin repeat domain 10)
- BTBD18 (BTB domain containing 18)
- MIR196B (microRNA 196b)
- RPL31 (ribosomal protein L31)
- RACK1 (receptor for activated C kinase 1)
